Organism: Homo sapiens
Source: Enrichr library LINCS L1000 Chem Pert
Set type: genes differentially expressed after treatment with a drug or compound
Resource: https://clue.io/

Up-regulated or higher (133):
- BHLHE40 (basic helix-loop-helix family member e40)
- FLJ42627 (uncharacterized LOC645644)
- ZC3H7B (zinc finger CCCH-type containing 7B)
- PPIL2 (peptidylprolyl isomerase like 2)
- GDF10 (growth differentiation factor 10)
- PPFIBP2 (PPFIB scaffold protein 2)
- INF2 (inverted formin 2)
- FOXG1 (forkhead box G1)
- ACVR1 (activin A receptor type 1)
- F11R (F11 receptor)
- FAM135A (family with sequence similarity 135 member A)
- GABRP (gamma-aminobutyric acid type A receptor subunit pi)
- ADSL (adenylosuccinate lyase)
- CA5BP1 (carbonic anhydrase 5B pseudogene 1)
- APC2 (APC regulator of Wnt signaling pathway 2)
- PTK2B (protein tyrosine kinase 2 beta)
- GNAI3 (G protein subunit alpha i3)
- CYP4F11 (cytochrome P450 family 4 subfamily F member 11)
- PTN (pleiotrophin)
- TIMCC (TIM double twin CX3C motif chaperone)
- ASIC2 (acid sensing ion channel subunit 2)
- SPPL2B (signal peptide peptidase like 2B)
- ALMS1 (ALMS1 centrosome and basal body associated protein)
- TLCD3A (TLC domain containing 3A)
- NUP42 (nucleoporin 42)
- HAVCR1 (hepatitis A virus cellular receptor 1)
- GRID2 (glutamate ionotropic receptor delta type subunit 2)
- PKP3 (plakophilin 3)
- CDHR1 (cadherin related family member 1)
- GADD45B (growth arrest and DNA damage inducible beta)
- DPYSL4 (dihydropyrimidinase like 4)
- MMP1 (matrix metallopeptidase 1)
- EPM2A (EPM2A glucan phosphatase, laforin)
- APOF (apolipoprotein F)
- IFT20 (intraflagellar transport 20)
- APOE (apolipoprotein E)
- SNCA (synuclein alpha)
- VIPAS39 (VPS33B interacting protein, apical-basolateral polarity regulator, spe-39 homolog)
- DNAL4 (dynein axonemal light chain 4)
- CTRB2 (chymotrypsinogen B2)
- OGFRL1 (opioid growth factor receptor like 1)
- DCK (deoxycytidine kinase)
- UGT8 (UDP glycosyltransferase 8)
- ADAMTS8 (ADAM metallopeptidase with thrombospondin type 1 motif 8)
- VWA7 (von Willebrand factor A domain containing 7)
- ING1 (inhibitor of growth family member 1)
- CRTC3 (CREB regulated transcription coactivator 3)
- HS3ST3A1 (heparan sulfate-glucosamine 3-sulfotransferase 3A1)
- SLC2A6 (solute carrier family 2 member 6)
- ZWILCH (zwilch kinetochore protein)
- C5 (complement C5)
- CRY2 (cryptochrome circadian regulator 2)
- RNASEH2A (ribonuclease H2 subunit A)
- AK2 (adenylate kinase 2)
- PLXNA1 (plexin A1)
- TENT4A (terminal nucleotidyltransferase 4A)
- ECH1 (enoyl-CoA hydratase 1)
- RNASET2 (ribonuclease T2)
- PLP1 (proteolipid protein 1)
- CLU (clusterin)
- CPD (carboxypeptidase D)
- KIR2DS5 (killer cell immunoglobulin like receptor, two Ig domains and short cytoplasmic tail 5)
- ITGB1 (integrin subunit beta 1)
- PLXDC1 (plexin domain containing 1)
- ADH5 (alcohol dehydrogenase 5 (class III), chi polypeptide)
- GHR (growth hormone receptor)
- HTR3A (5-hydroxytryptamine receptor 3A)
- IQGAP1 (IQ motif containing GTPase activating protein 1)
- IFT122 (intraflagellar transport 122)
- SQLE (squalene epoxidase)
- ASMT (acetylserotonin O-methyltransferase)
- SHC1 (SHC adaptor protein 1)
- ERLIN1 (ER lipid raft associated 1)
- KCNJ3 (potassium inwardly rectifying channel subfamily J member 3)
- ATN1 (atrophin 1)
- TRIM13 (tripartite motif containing 13)
- LONP2 (lon peptidase 2, peroxisomal)
- ABCA4 (ATP binding cassette subfamily A member 4)
- STIMATE (STIM activating enhancer)
- TLE6 (TLE family member 6, subcortical maternal complex member)
- EDDM3B (epididymal protein 3B)
- KATNA1 (katanin catalytic subunit A1)
- CEP76 (centrosomal protein 76)
- ZWINT (ZW10 interacting kinetochore protein)
- ETV2 (ETS variant transcription factor 2)
- FBXL6 (F-box and leucine rich repeat protein 6)
- PLCE1 (phospholipase C epsilon 1)
- PRY (PTPN13 like Y-linked)
- FAIM (Fas apoptotic inhibitory molecule)
- ATP2B1 (ATPase plasma membrane Ca2+ transporting 1)
- UBQLN2 (ubiquilin 2)
- BIRC2 (baculoviral IAP repeat containing 2)
- PPP1R17 (protein phosphatase 1 regulatory subunit 17)
- MIA2 (MIA SH3 domain ER export factor 2)
- CKB (creatine kinase B)
- FOXL1 (forkhead box L1)
- AKT1 (AKT serine/threonine kinase 1)
- PLS3 (plastin 3)
- GRN (granulin precursor)
- ARMH3 (armadillo like helical domain containing 3)
- CBX8 (chromobox 8)
- ZXDC (ZXD family zinc finger C)
- ZXDB (zinc finger X-linked duplicated B)
- CHD5 (chromodomain helicase DNA binding protein 5)
- TBXA2R (thromboxane A2 receptor)
- CEP164 (centrosomal protein 164)
- ARHGAP22 (Rho GTPase activating protein 22)
- ENSA (endosulfine alpha)
- ARHGAP19 (Rho GTPase activating protein 19)
- GYS1 (glycogen synthase 1)
- NKAPD1 (NKAP domain containing 1)
- OGFOD1 (2-oxoglutarate and iron dependent oxygenase domain containing 1)
- CDC42EP1 (CDC42 effector protein 1)
- CEP72 (centrosomal protein 72)
- KCNJ12 (potassium inwardly rectifying channel subfamily J member 12)
- HEMK1 (HemK methyltransferase 1, mitochondrial release factors N(5)-glutamine)
- CDKN2D (cyclin dependent kinase inhibitor 2D)
- TCP11L1 (t-complex 11 like 1)
- NR1H2 (nuclear receptor subfamily 1 group H member 2)
- AASS (aminoadipate-semialdehyde synthase)
- ERAL1 (Era like 12S mitochondrial rRNA chaperone 1)
- CGREF1 (cell growth regulator with EF-hand domain 1)
- GNL3L (G protein nucleolar 3 like)
- GTF2H3 (general transcription factor IIH subunit 3)
- TANK (TRAF family member associated NFKB activator)
- DTNA (dystrobrevin alpha)
- ASRGL1 (asparaginase and isoaspartyl peptidase 1)
- CEP68 (centrosomal protein 68)
- ASMTL (acetylserotonin O-methyltransferase like)
- PSMB8 (proteasome 20S subunit beta 8)
- BRAP (BRCA1 associated protein)
- MVB12B (multivesicular body subunit 12B)
- PAX4 (paired box 4)

Down-regulated or lower (123):
ABHD2 ACOT7 ACTB ACTR5 ADAM5 ADCK2 ADCY1 ADGRE3 ALDH9A1 ALDOA ALOX12B AMD1 AMH ANAPC5 ANKHD1 ANKLE2 ANKRD2 ANKRD36BP2 ANXA11 ANXA5 AP4S1 APAF1 ARHGEF10 ARL1 ARMC8
ASB1 ASPN ATP2A3 ATP5MJ ATP6V1D ATP9A BAD BCAR3 BCL6 BTN3A1 C2CD2 C6orf62 CCDC40 CCL5 CD47 CD84 CD86 CDKL5 CENPA CES3 CHIC2 CHKA CHRNA4 CLEC1B CLINT1
CNIH1 CNTLN COA1 COASY COX5B CRISP3 CRK CTNND1 CTRL CYLD DAXX DBN1 DCAKD DCP1A DDX19A DEGS1 DUSP3 DYNLT3 EFCAB14 EGFR EIF4EBP1 ELMO1 ERG28 FERMT2 FGF18
FGFR2 FOLH1 FRMPD4 FUT2 GABBR1 GABPB1 GFI1B GPATCH3 GPD2 GPR25 GRK3 GTF2A1 GUCA2B GUCY1A2 H2AC11 H2AC6 H2BC5 HNRNPC HPGDS HROB IFFO1 IKBKB IL1R1 KIFBP KYAT3
LSR MNAT1 MSH6 MYL9 NALF2 NR2E3 OXCT1 PAFAH1B3 PHC1 PPP1R13B PVR RECK RPN1 SACK1E TFDP1 TGFBR2 TIMM17B TOR1A UBE3C YRDC ZC2HC1C ZMYM2 ZNF862

Set: CPC012 MCF7 24H-vu0410183-2-10.0
